Organism: Homo sapiens
Source: Enrichr library HDSigDB Human 2021
Set type: gene signatures collected for Huntington's disease research
Resource: https://www.hdinhd.org/

Genes (377):
ARPP19, HAPLN1, PRADC1, CEP95, PSRC1, DMKN, ATP5MC1, SMOC2, ATP2B1, KCNH3, SPA17, CPNE9, CAMK2A, KLF10, SLC6A4, GPR6, RGS9, GMPPA, LAMP5, MALAT1, PRKCD, FAM53B, INSL5, LRIG1, CLCN1,
MAST3, EOMES, USP2, SEPTIN5, WSCD2, MARCHF11, CCDC28B, CROCC, SERPINB1, RASGRP1, ABI3BP, JMJD1C, COL19A1, PTHLH, PLP1, CCK, AK4P3, HLF, TPH2, RASD2, PAMR1, FEZF2, LINGO1, NOS1AP, NEXN,
DDIT4L, TYRO3, RYR1, SLC4A4, MAL, TAFA1, RGS4, TMEM132D, TM6SF2, GRIA3, BMP1, ARPP21, ANKRD33B, INF2, AGT, PPP1R1B, NTSR2, TRHDE, SSTR4, NGEF, DOC2B, SHISA6, EGR3, GSG1L, PAPSS2,
FAIM2, CRYM, TRIB1, GFRA2, TTYH1, FGFR3, MYL4, CHN1, MYH7, FBXW7, NPNT, SYT7, TXLNG, RTN4RL1, RSKR, PMCHL2, SOCS2, SSTR2, TNNC1, AVP, ATP2B2, NECTIN3, KCNJ9, KCNN1, RGS14,
SPINK8, RSPO2, KCNQ5, NPTX1, ABCC8, MSMO1, MAPK12, PMCHL1, SBK1, WDFY1, DSP, PER3, WIPF3, NOS1, KLK6, FJX1, AK4, LPL, RAMP3, PLVAP, KRT222, ITIH3, TAMALIN, HTR1D, PCP2,
CPLX2, FAM107A, SLC24A4, MATN2, ETNPPL, OXT, CCN2, HTRA1, NTNG1, DUSP1, APLNR, GJA1, SLC1A2, KIT, HOMER1, SCHIP1, RHBDL3, PMEPA1, CCNI, GPRC5B, PLPP3, DDN, SLC10A4, PITPNM2, GP1BB,
MYBPC3, TMEM132C, WFS1, QRFPR, CLMN, PER1, KCNIP4, MYO5B, HSPA1A, NECAB3, SYNPO, KCTD4, PRKCB, RPH3A, DNAAF11, NPY, GRM4, RFLNB, PPP1R16B, MFGE8, SLC39A2, BHLHE40, CAMK1G, CSPP1, GARNL3,
MT2A, DDC, ANO3, PDZD2, RASD1, TCF7L2, ALDOC, AIFM3, FCHO1, ZFP64, WNT7A, FRG1, SNRK, CRH, CRHR1, MYO9B, STARD8, KCNIP2, NPTXR, ECEL1, IL33, RREB1, ALOX12B, RGS20, ID2,
FIBCD1, CARTPT, ITPR1, GPRC5C, LYPD6, TPM3, PPP1R3C, CACNG6, GLUL, KCTD16, CATSPERZ, OLFM1, TAC3, FAM131A, RASGRP2, ANKRD63, CA2, HS3ST2, PSD2, DRD2, DGKZ, GRM2, BBLN, RIN1, GABRA2,
OVGP1, HRH3, FADS1, GRIK1, PRKG2, RSPH10B2, AKAP5, STRIP2, DCLK1, CHI3L1, GNG13, HTR1A, COL18A1, SCN4B, KCNMA1, TMEM132A, NNAT, PDE7B, SEMA4A, SST, CXCL14, CAMKK2, DRD1, C1QL2, HSPA1B,
SLC6A11, TLE2, CA4, MT1X, MCF2, NPPC, PCP4, TPBG, STAP2, EPOP, IGFBP5, GRK5, CYP51A1, PLEKHG4, NDRG2, CLCN2, RSPH10B, CCN4, NR4A2, CACNG3, CABP1, ZMYND8, SLC6A3, LDHD, PROSER2,
ATP13A4, GPR83, RAB3C, LGI4, TRPC3, JUNB, SPAG5, NR4A3, SEMA7A, PLCH2, PDE10A, HPCA, NPY2R, OVOL2, SFSWAP, TSPOAP1, DIO2, BAIAP2, ARC, GRM3, CTXN1, CEP128, PTGS2, NAB2, SLC18A2,
RGS8, KCNV1, PMCH, PRMT8, FGF11, PDYN, LTBP2, MYH7B, TSPAN11, KCNT1, CA12, SMIM7, CALB1, ADAMTS3, FAM117A, RGS11, LYPD1, CPNE7, THRSP, IER5L, CACNA2D3, ERC2, PLXDC1, SDR39U1, SYNPO2,
CRHBP, KALRN, ASGR1, IDO1, EGR2, HERC3, GPR88, SSBP4, VIP, CPLX3, TLCD1, IL20RB, CAMKV, ITPKA, KCNJ10, PLK5, PRKCG, AK5, KCTD1, CA7, LINC02210-CRHR1, TSPAN2, FOSL2, SEPTIN3, ENC1,
DUSP5, EYA2, CCKBR, PDP1, RGS16, CA11, PCSK2, IQCJ-SCHIP1, NPTX2, SYNDIG1L, PENK, F3, MYH6, CABP7, UGT8, PDLIM7, GABRD, ZNF423, DUSP14, GRP, CFAP300, HAPLN4, RASL10A, TUBA8, ADORA2A,
COL5A1, ACVR1C

Gene list: Genes Down-Regulated In Expression In Cerebrum Of 27 Wk R6/1 HD Mice GSE3621
Study: GSE3621
